# LJP006 MCF10A 3H-HG-5-88-01-10

Organism: Homo sapiens
Source: Enrichr library LINCS L1000 Chem Pert
Set type: genes differentially expressed after treatment with a drug or compound
Resource: https://clue.io/

Up-regulated or higher (77):
- ABCG1 (ATP binding cassette subfamily G member 1)
- AKR1C1 (aldo-keto reductase family 1 member C1)
- AKR1C2 (aldo-keto reductase family 1 member C2)
- BCL6 (BCL6 transcription repressor)
- BIRC3 (baculoviral IAP repeat containing 3)
- BTG1 (BTG anti-proliferation factor 1)
- BTG2 (BTG anti-proliferation factor 2)
- CCNG2 (cyclin G2)
- CD24 (CD24 molecule)
- CD38 (CD38 molecule)
- CD44 (CD44 molecule (IN blood group))
- CD55 (CD55 molecule (Cromer blood group))
- CDKN1C (cyclin dependent kinase inhibitor 1C)
- CFB (complement factor B)
- CHIC2 (cysteine rich hydrophobic domain 2)
- CST3 (cystatin C)
- CXCL1 (C-X-C motif chemokine ligand 1)
- CXCL2 (C-X-C motif chemokine ligand 2)
- CXCL3 (C-X-C motif chemokine ligand 3)
- CXCL8 (C-X-C motif chemokine ligand 8)
- CYP1B1 (cytochrome P450 family 1 subfamily B member 1)
- DHRS3 (dehydrogenase/reductase 3)
- DNAJB9 (DnaJ heat shock protein family (Hsp40) member B9)
- DUSP1 (dual specificity phosphatase 1)
- EGR1 (early growth response 1)
- FOSB (FosB proto-oncogene, AP-1 transcription factor subunit)
- GBP2 (guanylate binding protein 2)
- GLUL (glutamate-ammonia ligase)
- HBP1 (HMG-box transcription factor 1)
- HERC6 (HECT and RLD domain containing E3 ubiquitin protein ligase family member 6)
- HERPUD1 (homocysteine inducible ER protein with ubiquitin like domain 1)
- HSPA1A (heat shock protein family A (Hsp70) member 1A)
- ICAM1 (intercellular adhesion molecule 1)
- IFI27 (interferon alpha inducible protein 27)
- IGF1R (insulin like growth factor 1 receptor)
- IGFBP5 (insulin like growth factor binding protein 5)
- IL1B (interleukin 1 beta)
- IL6 (interleukin 6)
- ISG15 (ISG15 ubiquitin like modifier)
- ISG20 (interferon stimulated exonuclease gene 20)
- ITM2A (integral membrane protein 2A)
- JUN (Jun proto-oncogene, AP-1 transcription factor subunit)
- JUNB (JunB proto-oncogene, AP-1 transcription factor subunit)
- KLF2 (KLF transcription factor 2)
- KLF4 (KLF transcription factor 4)
- KLF6 (KLF transcription factor 6)
- KLHL24 (kelch like family member 24)
- MKNK2 (MAPK interacting serine/threonine kinase 2)
- MTSS1 (MTSS I-BAR domain containing 1)
- MX1 (MX dynamin like GTPase 1)
- NFKBIA (NFKB inhibitor alpha)
- NR4A1 (nuclear receptor subfamily 4 group A member 1)
- PAPSS2 (3'-phosphoadenosine 5'-phosphosulfate synthase 2)
- PBX1 (PBX homeobox 1)
- PMAIP1 (phorbol-12-myristate-13-acetate-induced protein 1)
- PNKP (polynucleotide kinase 3'-phosphatase)
- PTGS2 (prostaglandin-endoperoxide synthase 2)
- PTK2 (protein tyrosine kinase 2)
- RHOB (ras homolog family member B)
- RIGI (RNA sensor RIG-I)
- S100A7 (S100 calcium binding protein A7)
- SAT1 (spermidine/spermine N1-acetyltransferase 1)
- SCYL3 (SCY1 like pseudokinase 3)
- SERPINA3 (serpin family A member 3)
- SOD2 (superoxide dismutase 2)
- SYNE2 (spectrin repeat containing nuclear envelope protein 2)
- TAGLN2 (transgelin 2)
- TFPI (tissue factor pathway inhibitor)
- TMT1A (thiol methyltransferase 1A)
- TNFAIP3 (TNF alpha induced protein 3)
- TNIP1 (TNFAIP3 interacting protein 1)
- TPD52L1 (TPD52 like 1)
- TSC22D3 (TSC22 domain family member 3)
- TXNIP (thioredoxin interacting protein)
- XBP1 (X-box binding protein 1)
- ZC3H12A (zinc finger CCCH-type containing 12A)
- ZFP36 (ZFP36 zinc finger CCCH-type)

Down-regulated or lower (25):
CCND1 CXCL14 FABP7 GLIPR1 GUCY1A1 HBB HOMER3 HOPX HOXA10 MYC NQO1 NR2F1 NUP85 OLFM4 POLR1C PUF60 RRS1 SLC4A4 SST TF THY1 TNS3 TYRP1 WT1 YTHDF1
